Perturbed factor: Shox2 (DataSet_11_124)
Organism: Mus musculus
Source: KnockTF
Method: differential expression after knockdown or knockout of a transcription factor or cofactor; direction is not given

Most changed genes, in the source's order (500):
Serpina1a, Alb, Serpina6, Mal2, Serpina1b, Afp, Rbp4, Gjb2, Cxcl14, Itih2, Zfp931, Fgg, Fgb, Foxf1, Trf, Shox2, Ambp, Gabrp, Tbx4, Apoa2, Sparcl1, Serpinf2, Apoa1, Gpr15lg, Rxfp1,
Etv5, Plac8, Ttr, Prrx1, Cxcl13, Kng1, Crabp1, Lix1, Hhip, Cd55, Gnpnat1, Or10g9, Rgs18, Apob, Krtap2-21, Cldn6, Cpm, Rbm46, Sftpc, Myl2, Sfn, Pde5a, Cep70, Gata1, Vtn,
Serpind1, Ebf3, Vmn2r25, Csf2rb, Arl14epl, Cldn13, Cpa3, Spta1, Ube2l6, Cpb2, Foxa1, Vmn2r84, Akr1e1, Plek, Plg, Srgn, Tfap2b, Tma7, Pcdha12, Hmgn5, Or1p1c, Runx2, Rb1, Rhag, Med28,
Zfp953, Thbs1, Alx3, Cpn1, Ikzf1, Or6c8b, F2rl2, Lsm5, Akr1c19, Msx2, Ermap, Gria3, Api5, Sostdc1, Slc29a1, Or6c8, Rbm12b1, Apom, Nqo1, Mrgpra9, Mgp, Ppp1r17, Josd2, Slc38a5, Tspan33,
Nxpe2, Ache, Mab21l2, Ppbp, Tnc, Mrpl22, Chac2, Gfi1b, Mmrn1, Gp9, Krt5, Trim10, Serpina3i, Pf4, Cep290, Slc40a1, Xk, Gsta2, Zfp51, Cd24a, Dppa3, Igtp, Ell2, Or56a3, 2310009B15Rik,
Kel, Kdm6a, Lect2, Nt5c3, Reln, Tmed2, Vbp1, Mab21l1, St3gal6, Rpa3, Ndnf, Atp2b4, Brix1, Gm10033, BC061237, Trappc2, Fech, Apoc2, 6030468B19Rik, Epha3, Itga8, Hmmr, Cdhr1, Prdx3, Zfp949,
Defb46, Myc, Bmp2k, F5, Creg1, Krtap5-2, Myb, Hspa8, Bmp2, Ap2m1, Or2aj4, Cr1l, Acp5, Or8g50, Six2, Npm1, Mageb4, Pin4, Pklr, Ankrd35, Fcho2, Gpcpd1, Slc6a9, Alx4, Gclm,
Terf1, Dsp, Rhd, Or55b3, Klf1, Zfp758, Pdyn, Serpinb10, Ypel4, Mfsd2b, Sdc2, Treml2, Ankrd49, Pfkfb1, Irgm2, Sass6, Slc30a10, Bglap, Krtap12-21, Acer3, Mrpl47, Pithd1, Prps1l3, Timcc, Zfp455,
Tfap2a, Cmpk2, Tfrc, Lactb2, Usp45, Cpeb4, Slc22a4, Cdkn3, St7, Dbh, Krt83, Tnfaip6, Alox12, Tal1, Vmn2r61, Exoc6, Rps9, Dhrs11, Ugt1a7c, Trim42, Mpo, Ccdc166, Rab3il1, Rfesd, Man1c1,
Vmn2r9, Gypa, Sptb, Zfp62, Hsd3b6, Vmn2r22, Zfp934, Endod1, Cables2, Mbip, Cenph, Gclc, Rsl1d1, Slc25a21, Rspo4, M6pr, Tbc1d7, Ugt1a2, Nup210, Scrn3, Rcl1, Add2, Aqp8, Krt19, Epor,
Slc4a11, Gmpr, Snrpc, Tomm22, Exosc9, Cecr2, Pcdha9, Slc7a5, Ptch1, 4930453N24Rik, Nudt4, Pfkp, Spire1, Abcb10, H2-T24, Vpreb1a, Ankrd12, Zc3hav1, Gc, Serpinc1, Dhx36, Krt34, Wnt2, Iigp1, Grap2,
Pgf, Lxn, Smim15, Steap3, Dennd2c, Or7g18, Mis18bp1, Tacstd2, Zfp944, Orc5, Ifna5, Nudt21, Frrs1, Ifi30, Mims2, Sstr4, Grem1, Syt14, Krtap10-10, Kcnn4, Taf1d, Nipa1, Ttn, Ccrl2, Kctd12,
Gm13271, Eif2ak1, Ank1, A1cf, Klra8, Bpgm, Krtap4-26, Pcdhgb6, Sh3yl1, Zfp229, Nono, Nck1, Stx2, C3, Arl6ip6, Itgb3bp, Kif18a, Gtf3c3, Taf12, Nfe2, Sp110, Ikzf5, Hemgn, Cd59b, Clcn3,
Tfdp2, G2e3, Slc22a28, Nusap1, Smtnl2, Slc30a1, Fyb1, Zfhx4, Nuf2, Zng1, Grhl3, Gal, Cdk10, Ces1c, Fancb, Cep76, Acss1, Rsph3a, Dnajc1, Atp4a, P2rx1, Chrm2, Kif15, Esco2, Twist1,
Trp73, Chordc1, Isl1, Gm6034, Or2y6, Psma4, Raet1d, Dkk1, Vmn1r208, Prr15l, Ogfrl1, Adra2b, Zzz3, Cd46, Cd59a, Rhox4f, Vmn1r174, Bnip3, Ppp1r15a, Rexo2, Chrm1, Tbc1d12, Nsun3, Lbp, Gsc,
Pcdhac1, Apol9b, Or52a33, Rps6, Ogn, Tuba4a, Myo5c, Swt1, Zfp930, Hmbs, Cnih4, Or2l13b, Nkx2-1, Slc11a1, Slc16a3, Cenpk, Zfp946, Sox2, Vps37d, Uros, Or10ak13, Guf1, Ldb3, Cxcr3, Gen1,
Pon2, Swsap1, Rrs1, Hnrnph2, Foxp2, Hk2, Asns, Jak2, Acp1, Atp8a1, Wnt6, Oxt, Amn1, Sp7, Sap30bp, Cmpk1, Cdc5l, Slc16a10, A330070K13Rik, Rpl14, Ube2d2a, Idi2, Defb35, Ctsb, Oip5,
Sgk3, Jdp2, Or4d2b, Rapgef6, Bpifb9a, Krtap5-5, Il2rg, Smc4, Rxfp2, Lif, Ube2w, Or10g1, Eno1, Or4c52, Prkar2b, Zfhx3, Gm4832, Vcan, Tom1l1, Zfp563, Paox, Stoml2, Or8g36, Or4a68, Gss,
Pfkl, Zwilch, Hscb, Erlec1, Mrpl52, Wnt10b, Prokr1, Srms, Ptpn4, Tmx2, Tmem184a, Mphosph10, Cenpq, Tmem128, Usp25, Speer4a1, Rdh1, Hycc2, Cckar, Crabp2, Dlx2, Or52ac1, Gm15080, Snca, Kbtbd8,
Ppig, Slc66a3, Slc25a38, Slc1a4, Rpf2, Prim2, Hamp2, Rock1, Smoc2, Zfp442, Fga, Prpf39, Reep6, Bcap31, Trib2, E2f2, Zfp280c, Psme3, Dapp1, Ginm1, Slc43a1, Tlx1, Blvrb, Emb, Tmc4
